Organism: Homo sapiens
Source: Harmonizome dataset CM4AI KOLF21J CRISPRi Gene Perturbation Atlas
Set type: gene perturbation
Association: gene-gene perturbation associations by differential expression of gene A following perturbation of gene B
Measurement: gene expression by RNA-seq

Increased expression (280):
PCDHA5, SPAM1, MUC1, PCDHB9, C11orf52, BHLHE23, UNC13C, BLK, ADTRP, EPB42, TMEM171, HBA1, FOXR1, SDR9C7, ALOX15, PI15, SLC35D3, FOXD4, ACTL8, COX7A1, EFHB, DDX43, TSSK6, TMPRSS11A, INHBB,
CD96, EGFLAM, CHRNG, PAX6, FAM90A1, LRRC61, NAA11, STOML1, B3GNT9, TP53TG5, TNFSF9, ITIH4, SERTM1, HIC1, C12orf42, LEP, TMEM184A, MISP, GNRH2, FABP12, TRIL, OLIG1, LILRB3, MEI1, NUGGC,
C3orf22, GNAT2, KIF20B, C9orf153, SPNS2, SACK1A, SMIM5, CD22, COXFA4L3, TAFA3, CFAP119, EOLA1, SMIM36, TTLL13, ALPG, GPAT3, ZNF728, KY, ALX4, FRG2C, C20orf202, ALKAL1, GARIN1A, GSTT4, CATSPERT,
EPCIP, PRR20G, EXOC1L, ADAMTSL4-AS2, IRF2-DT, SPMIP8, C8orf90, LOC124906010, SHISAL2A, GLYATL1B, H2AC1, GIPR, PAPOLB, SLC12A3, PDE1B, LEF1, TLR1, NPNT, MSX1, DAO, WNT11, ZBTB16, STAR, PCDHB11, TNFSF13B,
CCR3, S100G, CNTFR, C10orf53, SPATA22, LY6K, KCND3, CSAG2, PCDHGC5, PXDC1, ZAR1L, LRRC71, HID1, IL1R2, PGA5, RHOXF2, FOSB, CEBPE, RIBC1, CDC20B, AKR7A3, UBXN10, CST1, POF1B, EBLN1,
RAD51AP2, EXTL1, F10, CXCR5, TMEM150B, CMTM2, PMP2, LRRC36, SERPINB8, SERPINB7, NPIPB15, FNDC1, GSC2, GPR12, KCNS1, SLC6A20, VWA3A, ITGB2, ABCB1, CHRNA6, IL18, RGCC, CER1, ZCCHC18, COL6A5,
DRD3, FIBIN, ITGAL, C11orf91, CXCR2, RTBDN, C2orf66, IL21R, CAMK2B, WFDC6, C11orf16, ANKRD53, DCDC2B, GCNT3, CD8A, GALNT15, BHLHA15, CHRDL2, LANCL3, ETV3L, CLCNKA, LIF, SLC34A2, TMPRSS15, CLNK,
CYP3A43, SOX30, LY6G5C, SHISA3, TMEM213, GOLGA8N, ZBED6, GALNT9, SULT1C4, OPTC, IFIH1, KCNA4, STMND1, CARD6, DDX4, KCNA7, POTEF, PSTPIP1, PXT1, ASCL3, PHACTR3, ADCY4, KCNJ12, CD80, NLRP5,
APOL3, IFT140, APOBEC3F, SLC4A3, ADH4, C1QTNF6, HFE, C5, RAB5C, IPO13, CADM2, BCL6, ESYT2, TBC1D10B, DCPS, ZNF417, PAQR3, NECTIN2, PKN2, EXOC7, C2orf80, PPP1R14C, ARHGAP20, SYNPO2L, ANKRD44,
GLRA1, GRIK3, PRPH2, GINS4, STAG2, TMEM97, FANCC, RYK, CTCFL, CYREN, KCNAB3, ZNF582, ZNF324, TCN2, ATP5F1E, TIFA, VEGFD, ZNF524, WDR12, CDT1, ST3GAL3, ACTMAP, CBARP, RNF5, MINPP1,
EXT2, PLPP3, UTP4, STEAP2, CCDC93, P3H4, MAGI3, TOX, CXXC1, RMND5A, CCDC40, CTXN1, EPB41L3, TMPRSS9, SLAIN1, CCT6B, LRRTM3, ESPL1, RSF1, SEC24D, CXCL3, CCHCR1, CAV3, DORIP1, ZNF677,
MMP17, METTL8, CCNJ, SZRD1, FCF1

Decreased expression (125):
FUT1, FUT2, TCF24, CD200R1L, AHNAK, SNX33, KLF5, CSMD3, MAGEB17, PAG1, FOXP2, VSTM2A, TMPRSS11E, ANKRD61, MIXL1, CC2D2B, CAMK1G, IL23A, CD37, ABCA2, MMP12, ADAM29, PADI3, ADH6, GRIN2C,
HIPK4, KYNU, PCDH9, CEBPA, CFAP99, ZNF575, PLCZ1, GPR34, ACP3, MISP3, AHRR, LMX1B, DENND2D, ALOX12B, CCDC78, LRRC27, ZNF750, IGSF22, SLC22A1, LENG9, FAM186B, RPS23, HTR1A, INTS6L, KDM1A,
TUBB2B, NUB1, KLHL26, ATG12, ATAD3B, GPATCH8, TOGARAM2, EPC1, BOC, RPS27A, ZNF660-ZNF197, NAE1, P4HB, RPS4X, TFDP1, DNALI1, SMIM29, RPS5, SRP19, E2F7, PRSS3, TGFB1I1, APOBEC2, FLT3, PEX11G,
FOXL2, GPR146, ZKSCAN4, LRRK1, MRPL17, H2AX, AQP5, ZNF221, ASIC1, MYO1H, ACTRT3, SCX, AP1G2, C2CD4C, CHGB, SH2D2A, ZNF319, RASSF3, WHAMM, RAB27B, NFKB2, MASP1, SHPK, CLVS1, ATG16L2,
ROMO1, SH3RF1, PPAT, HNRNPU, ACO2, ARG2, KDM7A, PTPN1, GTF3C6, RPL24, AGPAT2, GUCY2C, DAZAP2, SCMH1, FKBP1A, NHLRC2, IPO4, SMPD4, POLG2, ZNF423, ARHGEF4, NUDT5, DKC1, RTF2, UVRAG

Set: MMP23B
matrix metallopeptidase 23B. This gene (MMP23B) encodes a member of the matrix metalloproteinase (MMP) family, and it is part of a duplicated region of chromosome 1p36.3. Proteins of the matrix metalloproteinase (MMP) family are involved in the breakdown of extracellular matrix in normal physiological processes, such as embryonic development, reproduction, and tissue remodeling, as well as in disease processes, such as arthritis and metastasis. This gene belongs to the more telomeric copy of the duplicated region. [provided by RefSeq, Jul 2008] (NCBI Entrez Gene Database, 8510)
